Gene list: Fraxidin
Species: Homo sapiens
Database: Enrichr library LINCS L1000 Chem Pert Consensus Sigs
Set type: genes differentially expressed after treatment with a drug or compound
Resource: https://maayanlab.cloud/sigcom-lincs/#/Download

Up-regulated or higher (245):
JPT1, FBXO21, CSGALNACT1, AMD1, FAM131A, VDR, PTGES3, ZBTB18, UBE3B, NBEA, PRKCA, S100A7, DVL3, HMG20B, ZDHHC6, YWHAQ, SEC23A, ITIH5, CD40, PDE4B, DLD, EGF, PIP, EIF3A, THAP11,
ATP1B3, PAEP, RNH1, PTGIS, PPP2R5E, MYOF, CKB, ADGRF5, ST18, DUSP1, CD93, MYRF, TPPP3, APLP1, CEP57, AGPAT5, LTA4H, PDLIM3, NID1, FLNC, HBB, CLDN8, DPYSL3, RASIP1, TFRC,
HNRNPM, GPRASP1, CNN1, EIF4B, E2F2, PITPNA, PSMC3, PDZRN3, NOVA1, BCLAF1, UCP2, FOSB, FGL2, DES, HIPK1, PMP22, MLXIP, SCD5, TBX3, HSPG2, GAL, HSD11B2, PLA2G2A, DCLK1, CST6,
DLK1, KAT6B, DEPTOR, PPP1CC, PALLD, ANK2, ARHGAP6, ITGA5, ACTC1, PER1, GREM1, MLF1, EEF1A2, PALMD, BAG3, PDE10A, SEMA6A, COLEC11, AHNAK, ARHGAP29, WSB2, PFKM, NCOR2, RAB13, CORO1C,
RASA4, AXL, NCAM1, EMP3, SVIL, PCBP1, SLC25A3, GREB1, ARNT2, SLC7A7, MBOAT7, NPTX2, SLC4A4, FAM13A, SET, ZFPM2, COQ8A, SLC43A3, SRSF6, PRKCH, CCL2, MAOA, REEP5, DEGS1, TSPAN7,
OAT, EIF5A, ZDHHC11, SELENOW, FILIP1L, MAP7, PIEZO1, SORBS1, KMT2A, ADAMTS1, KRT7, CTSZ, EIF3D, COX7A1, CHGB, PEG3, CAPN2, FGFR2, IRS2, JUNB, MN1, CLIC5, SLC16A6, KLK8, APOLD1,
TYMP, FKBP5, VCP, ATP2B4, USP13, PWP1, SHC1, TSPYL5, IFT57, YWHAZ, MAP3K5, IDH2, NR4A2, MTUS1, LTBP3, CD36, PBX3, OAZ1, ABCC5, ZC3H13, CD200, ATP1A2, RNF144A, PKIA, SERPINB9,
CDC42, DPP4, DENND5A, ZEB1, PABPC4, MAPKAPK3, TCIM, SFPQ, CA2, PPP2CB, GJA1, TFPI, TREM1, MYH10, RTN1, AP2M1, SIGLEC15, REG1B, LXN, DSG1, CRIP2, NID2, SCN3A, DDX21, ROR1,
REG1A, PPP3CA, PTP4A2, COL6A2, NDN, TATDN2, R3HDM4, VCAN, ANP32E, CHGA, CES3, PUF60, AIDA, MAF, HMGA1, HEPH, ATP2B1, UGP2, EHBP1L1, RAB25, EGR3, RRS1, GNG11, RNF11, FUT9,
APLP2, MYOT, ABL1, MAP7D1, DOCK9, HLA-DQA1, MACF1, CNTN1, DLG5, CXCL5, TIAM1, SPON1, PLIN2, RTN4, CKMT2, CRIP1, SRC, KCNK3, GULP1, CSE1L

Down-regulated or lower (243):
COCH, CSRP1, ARMCX6, IFIT2, ARHGDIB, APOC2, PTHLH, IFI6, SLC2A9, KRT17, GSAP, TNS3, FBXO11, ORM1, NUPR1, CAMP, SLC35D1, KRT6A, HSD17B7, HCLS1, MT1X, TRIM38, CKS2, P2RX5, PLAAT4,
ADAM10, GMDS, GPC3, FBN2, SERPINF1, SPIN1, S100P, HSPA6, GPX2, ST6GALNAC2, CHAC1, KRT81, OAS1, MAMLD1, KRT23, ZNF22, B4GALT5, TDO2, HAMP, IFIH1, GLDC, NETO2, CLEC2B, EPHX1, SERPINA5,
DKK1, IDO1, AGA, KCNK12, UCHL1, MET, DSG3, PCYOX1, TGFBR2, GLG1, BET1, S100A2, ALDH1A1, TCN1, FST, IGFBP2, TFF3, STC2, NDUFA3, PTN, PDIA4, NSL1, ENPP1, AKAP9, CXCL8,
BANK1, POLR2I, TPBG, ALDH1A3, TNFSF4, PDGFC, ANKRD10, NEU1, VAV3, TMEM14A, GPM6B, LRRC17, KLRK1, IFITM1, TXNDC9, RBP4, BPIFA1, PAK1IP1, TSPAN1, XAF1, CXCL13, MAP4K1, IFITM2, NFATC3, ISG15,
MKNK1, TANK, XCL1, SEMA4C, PDGFD, PLSCR1, RRBP1, SELENOP, GALNT6, CLU, SLC2A10, UGCG, SLPI, GCNT1, CXCL14, MT1F, DDIT4, KCNJ15, SCGB2A1, ABCC3, TMEM50B, GZMA, INHBE, STK17A, CORO1A,
CCL20, IFI44L, IL17RB, AUTS2, KRT5, CEACAM5, DEFA4, ZNF195, IFIT3, TIMM22, BBOX1, RBM34, CLEC2D, CHEK1, TF, MMP7, TNFSF10, VTCN1, NKG7, CD48, RGS2, CP, FXYD3, MUC5B, TIMP3,
ADGRG2, SIX1, INSIG1, TMT1A, LPAR1, CAT, F3, WASL, MAGED1, MMP10, PSPH, PIGG, ELP1, SLC15A2, IFIT1, NXT2, SAT1, MT2A, TP63, IL1A, EPHA3, FMO2, AGT, STK26, ANXA3,
MS4A1, SCGB2A2, A2M, RSAD2, GGH, AMBP, BCAM, DNAJB9, PHLDA1, GPC4, VCAM1, PAWR, ALDH3A1, CST7, MNAT1, SERPINA1, CALR, GNLY, ADO, ATP6V1G1, CD9, AAMDC, ALB, NRBF2, TRIM22,
AKR1C1, DDIT3, DNAJB1, TMEM267, AHSG, ASNS, IFI27, TMEM41B, AFP, TWIST1, MMP13, ACOT13, FEZ1, SEL1L3, OFD1, DCK, MSMO1, C3, CHI3L1, NMRK1, TOX, CD72, AMACR, AKR1C3, STK39,
AKR1C2, STX7, FAHD2A, PDZK1, RABAC1, METRN, CXCL10, ANKRD36, NIT2, SCD, CEACAM6, TARBP1, APOBEC3G, CFB, TSC22D3, RGS13, SPINK2, ARHGAP15
